Organism: Homo sapiens
Source: Enrichr library Diabetes Perturbations GEO 2022
Set type: genes differentially expressed in disease samples or models against controls
Resource: https://appyters.maayanlab.cloud/#/Gene_Expression_T2D_Signatures

Up-regulated or higher (199):
THBS1, KIF18A, AGR2, LIPH, GATA4, MAFF, NASP, PTGR1, UMOD, CARHSP1, KIT, PTPN3, IL22RA1, IGF2, CDCA5, DTL, ANLN, FXYD1, ADAMTS9, MLF1, MYC, GRHL2, FGGY, ASPM, TMEM45A,
MIA, SHANK2, ACAA2, IER3, CRY1, KRT20, RHOB, AMIGO3, CCNA2, CDK1, MPZL2, EIF5A, PPP1R14B, ANGPTL4, BPGM, MCM4, HJURP, GEN1, MIDN, GSTA4, SPAG5, SEMA5A, KLF6, NPAS4, KNSTRN,
ADGRL2, BMPR1B, APOC1, SASS6, ITM2A, CSRNP1, NTN1, TSPAN6, MECOM, HIGD1A, ITGA6, TRIB1, APLNR, SRD5A1, ALDH1A1, FMO2, BTG2, JUN, MRPL22, GC, ATF3, AMMECR1, KCNQ5, FBXO5, UBE2C,
LFNG, NREP, FKBP10, TLE6, CCBE1, EGR1, MME, MRTO4, GPC3, GEMIN6, TET1, NR4A1, SMTNL2, MMP15, GINS1, KIF11, FOS, KRT18, IER2, KIF2C, CCNB1, CENPP, ERRFI1, ADAMTS1, RPL12,
STRA6, SLC35D1, ACOT1, CCKBR, PGA5, EID3, GSTO1, TFRC, DTYMK, ISLR, UBE2U, MYO16, CMSS1, ASB7, RPS6KA6, TYMS, POLD2, THAP2, FGL1, RRM2, CACHD1, BORA, IGF2BP3, MYO18B, HES1,
OAT, EPHB2, FGFR2, CLIC6, CDKN3, NR1H4, MAP3K13, ETV5, TAF1D, PPP1R15A, JUNB, SLC28A3, E2F8, EGR2, RND3, AFM, TST, ANKRD1, KRT8, FBL, ARC, CENPF, TTPA, CKS1B, KCNIP2,
MFAP4, HMGCS2, CHAD, NT5DC2, SRF, NCAPH, TRIP6, FSTL1, PTGES3L, HMMR, TSPAN1, GEM, PIPOX, BIRC5, ARHGAP11A, PRC1, GALK1, LDLRAD3, RIIAD1, CENPW, HBEGF, CD36, FOSB, ACADL, TINAG,
EPHA1, WWC2, GLS2, COQ10B, DCTD, CAPN6, PENK, NCCRP1, GDF15, SPC24, SHMT2, DCTPP1, RBM3, ECT2L, PDK4, KRT19, FIGN, PBK, VSIG2, THRA, ECT2, KDELR3, AURKB, SLC15A2

Gene set: GSE41203 2Vs18Wk ObeseDiabetic Mm Chip Islets
Study: GSE41203
